Gene set: CPC006 HA1E 24H-rosiglitazone hydrochloride-80.0
Species: Homo sapiens
Database: Enrichr library LINCS L1000 Chem Pert
Set type: genes differentially expressed after treatment with a drug or compound
Resource: https://clue.io/

Up-regulated or higher (19):
- NAXD (NAD(P)HX dehydratase)
- NOTCH1 (notch receptor 1)
- CENPN (centromere protein N)
- PMAIP1 (phorbol-12-myristate-13-acetate-induced protein 1)
- APOE (apolipoprotein E)
- KERA (keratocan)
- RUVBL1 (RuvB like AAA ATPase 1)
- ARHGEF6 (Rac/Cdc42 guanine nucleotide exchange factor 6)
- MAGEB2 (MAGE family member B2)
- MAGOHB (mago homolog B, exon junction complex subunit)
- AGRN (agrin)
- ATP2B2 (ATPase plasma membrane Ca2+ transporting 2)
- NR0B1 (nuclear receptor subfamily 0 group B member 1)
- PAH (phenylalanine hydroxylase)
- PTK2B (protein tyrosine kinase 2 beta)
- FBRS (fibrosin)
- GAPDH (glyceraldehyde-3-phosphate dehydrogenase)
- RTN3 (reticulon 3)
- AKAP13 (A-kinase anchoring protein 13)

Down-regulated or lower (41):
- AASS (aminoadipate-semialdehyde synthase)
- ACVR1 (activin A receptor type 1)
- APC (APC regulator of Wnt signaling pathway)
- APC2 (APC regulator of Wnt signaling pathway 2)
- APEH (acylaminoacyl-peptide hydrolase)
- ARHGAP19 (Rho GTPase activating protein 19)
- ARHGAP22 (Rho GTPase activating protein 22)
- BIRC2 (baculoviral IAP repeat containing 2)
- BRAP (BRCA1 associated protein)
- CCDC92 (coiled-coil domain containing 92)
- CD40 (CD40 molecule)
- CDC42EP1 (CDC42 effector protein 1)
- CDX1 (caudal type homeobox 1)
- CENPC (centromere protein C)
- COPZ1 (coat protein complex I subunit zeta 1)
- DCK (deoxycytidine kinase)
- EDDM3B (epididymal protein 3B)
- EPHX2 (epoxide hydrolase 2)
- ERAL1 (Era like 12S mitochondrial rRNA chaperone 1)
- FAM135A (family with sequence similarity 135 member A)
- FLJ42627 (uncharacterized LOC645644)
- GADD45B (growth arrest and DNA damage inducible beta)
- GRN (granulin precursor)
- HCG4B (HLA complex group 4B)
- IFNA14 (interferon alpha 14)
- IFT122 (intraflagellar transport 122)
- KIR2DS5 (killer cell immunoglobulin like receptor, two Ig domains and short cytoplasmic tail 5)
- LIMCH1 (LIM and calponin homology domains 1)
- NKAPD1 (NKAP domain containing 1)
- NPY (neuropeptide Y)
- RNH1 (ribonuclease/angiogenin inhibitor 1)
- SLC2A6 (solute carrier family 2 member 6)
- STIMATE (STIM activating enhancer)
- TCP11L1 (t-complex 11 like 1)
- TERF2IP (TERF2 interacting protein)
- TIMCC (TIM double twin CX3C motif chaperone)
- TLCD3A (TLC domain containing 3A)
- TRMT5 (tRNA methyltransferase 5)
- WASHC3 (WASH complex subunit 3)
- XBP1 (X-box binding protein 1)
- XPNPEP2 (X-prolyl aminopeptidase 2)
